CPC020 PC3 24H-BRD-A49848186-10.0
Homo sapiens, Enrichr library LINCS L1000 Chem Pert

Set type: genes differentially expressed after treatment with a drug or compound
Resource: https://clue.io/

Up-regulated or higher (31):
ABCA5, ADCY2, ADH5, APOE, ARIH1, BCR, BMP10, BTN3A3, C11orf71, CACNG4, CACNG5, CCDC59, CCR3, CDHR1, CYP51A1, DCUN1D4, DMWD, DNAI2, DNAJC9, DTNB, EHD1, EPOR, ERG, NALF2, PLXDC1,
PLXNA1, PRCP, PTK2B, SLC14A2, SMC1A, UBQLN2

Down-regulated or lower (19):
ALDH7A1, ANK2, AURKA, BECN1, BLMH, CAPRIN1, CD24, CREBBP, IL6ST, MLEC, MOG, MTCL1, P2RY13, PIN1, PPP1CA, RADX, RETREG2, TMEM132A, TRIM2
